Organism: Homo sapiens
Source: Harmonizome dataset LINCS L1000 CMAP Signatures of Differentially Expressed Genes for Small Molecules
Set type: small molecule perturbation
Association: gene-small molecule associations by differential expression of gene following small molecule perturbation
Measurement: gene expression by L1000 assay

Increased expression (98):
- PMAIP1 (phorbol-12-myristate-13-acetate-induced protein 1)
- CDKN1A (cyclin dependent kinase inhibitor 1A)
- STXBP1 (syntaxin binding protein 1)
- IGLV2-23 (immunoglobulin lambda variable 2-23)
- FKBP11 (FKBP prolyl isomerase 11)
- HTATIP2 (HIV-1 Tat interactive protein 2)
- CAV2 (caveolin 2)
- ALDH3A1 (aldehyde dehydrogenase 3 family member A1)
- LDLR (low density lipoprotein receptor)
- SEL1L3 (SEL1L family member 3)
- DDIT3 (DNA damage inducible transcript 3)
- PLAAT3 (phospholipase A and acyltransferase 3)
- ID4 (inhibitor of DNA binding 4)
- ABHD4 (abhydrolase domain containing 4, N-acyl phospholipase B)
- NQO2 (N-ribosyldihydronicotinamide:quinone dehydrogenase 2)
- RPS4Y1 (ribosomal protein S4 Y-linked 1)
- CXCL8 (C-X-C motif chemokine ligand 8)
- CLIC4 (CLIC family member 4)
- SPRR1A (small proline rich protein 1A)
- S100A7 (S100 calcium binding protein A7)
- KDM5D (lysine demethylase 5D)
- IGL (immunoglobulin lambda locus)
- KLF4 (KLF transcription factor 4)
- ATP2C1 (ATPase secretory pathway Ca2+ transporting 1)
- ATF3 (activating transcription factor 3)
- DNAJB1 (DnaJ heat shock protein family (Hsp40) member B1)
- AMACR (alpha-methylacyl-CoA racemase)
- NNMT (nicotinamide N-methyltransferase)
- HMOX1 (heme oxygenase 1)
- CTH (cystathionine gamma-lyase)
- WBP2 (WW domain binding protein 2)
- RHOB (ras homolog family member B)
- NMRK1 (nicotinamide riboside kinase 1)
- TESK1 (testis associated actin remodelling kinase 1)
- ASNS (asparagine synthetase (glutamine-hydrolyzing))
- TRIM16 (tripartite motif containing 16)
- GOLM1 (golgi membrane protein 1)
- EIF1AY (eukaryotic translation initiation factor 1A Y-linked)
- JMJD6 (jumonji domain containing 6, arginine demethylase and lysine hydroxylase)
- LRIF1 (ligand dependent nuclear receptor interacting factor 1)
- HBEGF (heparin binding EGF like growth factor)
- UPP1 (uridine phosphorylase 1)
- DNAJB4 (DnaJ heat shock protein family (Hsp40) member B4)
- CD58 (CD58 molecule)
- SCD (stearoyl-CoA desaturase)
- ME1 (malic enzyme 1)
- 1060P11.3
- SCG5 (secretogranin V)
- SLC1A1 (solute carrier family 1 member 1)
- NTRK2 (neurotrophic receptor tyrosine kinase 2)
- CHAC1 (ChaC glutathione specific gamma-glutamylcyclotransferase 1)
- PPP1R15A (protein phosphatase 1 regulatory subunit 15A)
- NR4A1 (nuclear receptor subfamily 4 group A member 1)
- TPST2 (tyrosylprotein sulfotransferase 2)
- FOSL1 (FOS like 1, AP-1 transcription factor subunit)
- SPRR2B (small proline rich protein 2B)
- HSPA1A (heat shock protein family A (Hsp70) member 1A)
- GALNT1 (polypeptide N-acetylgalactosaminyltransferase 1)
- SRGN (serglycin)
- DDX3Y (DEAD-box helicase 3 Y-linked)
- GULP1 (GULP PTB domain containing engulfment adaptor 1)
- TMEM47 (transmembrane protein 47)
- HERPUD1 (homocysteine inducible ER protein with ubiquitin like domain 1)
- CKS2 (CDC28 protein kinase regulatory subunit 2)
- SOX9 (SRY-box transcription factor 9)
- GADD45A (growth arrest and DNA damage inducible alpha)
- SLC30A1 (solute carrier family 30 member 1)
- UCHL1 (ubiquitin C-terminal hydrolase L1)
- MAP7 (microtubule associated protein 7)
- SLC7A11 (solute carrier family 7 member 11)
- PIR (pirin)
- GGH (gamma-glutamyl hydrolase)
- CHI3L1 (chitinase 3 like 1)
- GABARAPL1 (GABA type A receptor associated protein like 1)
- HSPA6 (heat shock protein family A (Hsp70) member 6)
- KDM3A (lysine demethylase 3A)
- BMP6 (bone morphogenetic protein 6)
- INSIG1 (insulin induced gene 1)
- ZFP36 (ZFP36 zinc finger CCCH-type)
- FTH1 (ferritin heavy chain 1)
- GSTA4 (glutathione S-transferase alpha 4)
- IGHD (immunoglobulin heavy constant delta)
- IL1R2 (interleukin 1 receptor type 2)
- TXNRD1 (thioredoxin reductase 1)
- SH3BP4 (SH3 domain binding protein 4)
- STEAP1 (STEAP family member 1)
- IGLJ3 (immunoglobulin lambda joining 3)
- SFN (stratifin)
- IGKV4-1 (immunoglobulin kappa variable 4-1)
- DUSP5 (dual specificity phosphatase 5)
- PERP (p53 apoptosis effector related to PMP22)
- GCLM (glutamate-cysteine ligase modifier subunit)
- SPRR3 (small proline rich protein 3)
- SDCBP (syndecan binding protein)
- SQSTM1 (sequestosome 1)
- DDIT4 (DNA damage inducible transcript 4)
- SPOCK1 (SPARC (osteonectin), cwcv and kazal like domains proteoglycan 1)
- IGHM (immunoglobulin heavy constant mu)

Decreased expression (112):
- A2M (alpha-2-macroglobulin)
- ACTG2 (actin gamma 2, smooth muscle)
- AGR2 (anterior gradient 2, protein disulphide isomerase family member)
- APOD (apolipoprotein D)
- AQP3 (aquaporin 3 (Gill blood group))
- ARHGDIB (Rho GDP dissociation inhibitor beta)
- ARID5B (AT-rich interaction domain 5B)
- B3GNT1
- BEX3 (brain expressed X-linked 3)
- BTBD3 (BTB domain containing 3)
- C3 (complement C3)
- C7 (complement C7)
- CDH1 (cadherin 1)
- COL15A1 (collagen type XV alpha 1 chain)
- COL4A5 (collagen type IV alpha 5 chain)
- CP (ceruloplasmin)
- CPE (carboxypeptidase E)
- CRABP1 (cellular retinoic acid binding protein 1)
- CSTA (cystatin A)
- CTSH (cathepsin H)
- CYP4B1 (cytochrome P450 family 4 subfamily B member 1)
- DDX21 (DExD-box helicase 21)
- DLK1 (delta like non-canonical Notch ligand 1)
- DMD (dystrophin)
- DNAJC12 (DnaJ heat shock protein family (Hsp40) member C12)
- DTX4 (deltex E3 ubiquitin ligase 4)
- EDNRA (endothelin receptor type A)
- ELF3 (E74 like ETS transcription factor 3)
- FCGBP (Fc gamma binding protein)
- FGFR3 (fibroblast growth factor receptor 3)
- GABRP (gamma-aminobutyric acid type A receptor subunit pi)
- GALNT6 (polypeptide N-acetylgalactosaminyltransferase 6)
- GATA2 (GATA binding protein 2)
- GPC3 (glypican 3)
- GPD1L (glycerol-3-phosphate dehydrogenase 1 like)
- GPRC5B (G protein-coupled receptor class C group 5 member B)
- GREB1 (growth regulating estrogen receptor binding 1)
- HEATR1 (HEAT repeat containing 1)
- HES1 (hes family bHLH transcription factor 1)
- HPGD (15-hydroxyprostaglandin dehydrogenase)
- HS2ST1 (heparan sulfate 2-O-sulfotransferase 1)
- HSD17B2 (hydroxysteroid 17-beta dehydrogenase 2)
- IGFBP2 (insulin like growth factor binding protein 2)
- KRT19 (keratin 19)
- KRT7 (keratin 7)
- LAMB1 (laminin subunit beta 1)
- LGALS3 (galectin 3)
- LGALS3BP (galectin 3 binding protein)
- LRRC17 (leucine rich repeat containing 17)
- LTBP1 (latent transforming growth factor beta binding protein 1)
- MAOB (monoamine oxidase B)
- MARCKS (myristoylated alanine rich protein kinase C substrate)
- MARCKSL1 (MARCKS like 1)
- MATN2 (matrilin 2)
- MB (myoglobin)
- MECOM (MDS1 and EVI1 complex locus)
- MEIS1 (Meis homeobox 1)
- MGLL (monoglyceride lipase)
- MGP (matrix Gla protein)
- MTUS1 (microtubule associated scaffold protein 1)
- MUC5B (mucin 5B, oligomeric mucus/gel-forming)
- MYBPC1 (myosin binding protein C1)
- NFIB (nuclear factor I B)
- NFKBIA (NFKB inhibitor alpha)
- NR2F1 (nuclear receptor subfamily 2 group F member 1)
- NR2F2 (nuclear receptor subfamily 2 group F member 2)
- NRIP1 (nuclear receptor interacting protein 1)
- OBSL1 (obscurin like cytoskeletal adaptor 1)
- PDE9A (phosphodiesterase 9A)
- PEG10 (paternally expressed 10)
- PIEZO2 (piezo type mechanosensitive ion channel component 2)
- PIK3C2B (phosphatidylinositol-4-phosphate 3-kinase catalytic subunit type 2 beta)
- PIK3R1 (phosphoinositide-3-kinase regulatory subunit 1)
- PLAT (plasminogen activator, tissue type)
- PLLP (plasmolipin)
- POSTN (periostin)
- PRR15L (proline rich 15 like)
- PTBP2 (polypyrimidine tract binding protein 2)
- PVALB (parvalbumin)
- RAB25 (RAB25, member RAS oncogene family)
- RARRES1 (retinoic acid receptor responder 1)
- RGS10 (regulator of G protein signaling 10)
- RIOX2 (ribosomal oxygenase 2)
- SALL2 (spalt like transcription factor 2)
- SELENOP (selenoprotein P)
- SELENOW (selenoprotein W)
- SEMA3C (semaphorin 3C)
- SERPINA3 (serpin family A member 3)
- SERPINA5 (serpin family A member 5)
- SERPINF1 (serpin family F member 1)
- SFRP1 (secreted frizzled related protein 1)
- SOBP (sine oculis binding protein homolog)
- SOX4 (SRY-box transcription factor 4)
- SPDEF (SAM pointed domain containing ETS transcription factor)
- SPRY1 (sprouty RTK signaling antagonist 1)
- SRPX (sushi repeat containing protein X-linked)
- SVIL (supervillin)
- TACSTD2 (tumor associated calcium signal transducer 2)
- TGFBR3 (transforming growth factor beta receptor 3)
- TJP2 (tight junction protein 2)
- TMEM131L (transmembrane 131 like)
- TMEM176A (transmembrane protein 176A)
- TMEM176B (transmembrane protein 176B)
- TNNC1 (troponin C1, slow skeletal and cardiac type)
- TNNI2 (troponin I2, fast skeletal type)
- TNS3 (tensin 3)
- TRIL (TLR4 interactor with leucine rich repeats)
- TRPS1 (transcriptional repressor GATA binding 1)
- UCP2 (uncoupling protein 2)
- VCAN (versican)
- WFDC2 (WAP four-disulfide core domain 2)
- ZNF185 (zinc finger protein 185 with LIM domain)

Set: BRD-K98548675_-666_MCF7_6.0_h_10.0_um
